# Modafinil-17.5 mg/kg in Saline-Rat-Liver-1d

Organism: Rattus norvegicus
Source: Enrichr library DrugMatrix
Set type: genes differentially expressed in rat or human cells and tissues after a compound
Resource: https://ntp.niehs.nih.gov/drugmatrix/

Up-regulated or higher (297):
Msrb1 Fam98a Pnp Lypla2 Emc3 Gadd45a Immt Dnajb9 Shmt2 Cdo1 Etf1 Pacsin3 Vps29 Trappc13 Clp1 Pbld1 Acadm LOC100910973 Prdx4 Cisd1 Ppp1cb Eif4a1 Gc Calm2 Sc5d
Pebp1 Agxt2 Hexa Timm10 Kgd4 Dhtkd1 Hspa8 Ube2l6 Rmdn3 Egfr Pole4 Usp5 Itih3 Cela1 Icam1 Scp2 Mrpl16 Cyb5a Tmt1a Htra1 Tardbp Pemt Helz2 Retsat Gdi2
Atp6v0b Sar1b Ephx1 Baat Alad Mrpl43 Cdh1 Smim14 Mrpl17 Psmb7 Golga7 Ces1c Urod Tyrobp Anxa1 Farsb Ankrd13c Mrps7 Mbl1 Acsl4 Eif2s2 Cops4 Nedd8 Popdc2 Nfe2l2
Ssr2 Nipsnap1 Grpel1 Gbe1 Rpp14 Adprs Gnmt Sec11a Sec23b Acyp1 Mrpl9 Ubqln1 Hmgn1 Stt3b Gnpnat1 Slc38a3 Ldha Atp5mc3 Gstm1 Id3 Serpind1 Pfkfb1 Rbp1 Hao2 Slc22a1
Amacr Ca3 Cks1b Sf3b2 Gamt Serpina3c Osbpl9 Nqo1 Ubl4a Psme4 Proc Ddx6 Mgst1 LOC679725 Marchf6 Selenow Ipo7 Selenof Cth Nob1 Pfdn1 Tmed2 Ppp2r1b Psma6 Cmpk1
Cul3 Sec22b Ahcy Dio1 Smagp Cdc42 Bri3 Fabp7 Cept1 Lrrc42 Selenoi Ppa1 Apoa5 Rpl10 Plbd2 Nedd4 Srsf11 Tmem97 Cstb Wdr11 Ndufb11 Gckr Phb2 Usp18 Arf4
Psme1 Cxcl1 Acadvl Zfand6 Txn1 Cops9 Khk Crym Rarres2 HSD3B Dnajc9 Enpp2 Mrps23 Ldhal1 Rnf19a Pfdn5 Gjb1 Cdc50a Cp Kynu Acad8 Hacl1 Asgr2 Lrp11 Nit2
Mrps12 Nipsnap3a RGD1564906 Fmo1 Tmem256 Sod1 Ndufa5 Cyp2c6 Pigr Rps20 Stradb Plg Bsg Cnot10 Aadac Gclm Kmt2b Cert1 Dennd5a Serpina10 Itm2c Cd14 Yipf1 Spp2 Ccl6
Myadm Tarbp2 Dram2 Lage3 Cib1 Vegfa Snx3 Fndc3a Hadh Rps19 Plpp3 Slc40a1 Tspan12 Puf60 Eif2s1 Maob Lamtor2 Ube2b Hsd3b7 Pgam1 Ndufs7 Ugdh C1qbp Tram1 Yipf5
Crem Rhoc Rnf128 Ttc1 Slc2a2 Adi1 Rpl23 Diaph1 Wdr12 Slc22a18 Araf Sorbs2 Dnaja2 Pigu Tmem176a Cxxc5 Comt Fkbp1a C5h1orf50 Lias Ubl3 Clec4f Ugt2b15 Mpc1 Nme2
RGD1563521 Pcca Fcna Eif2b4 C1qa Ivns1abp Pccb Rdh16 A2m Rnf181 Uba2 Akr7a3 Itih4 Vps25 Macroh2a1 Atp5mc1 Rpl6 Nr1i2 Jade1 Abcb11 Serpina3n Atp5pb Plac8 Cyp3a18 Tprg1l
Tmed7 Ppp1ca Rack1 Bzw1 Serp1 Hprt1 Itpa Nedd4l Apoa2 Anpep Cpt1a Mat1a Tmem14c Abcc2 Hp Cyp2c11 S100a4 Acaa2 Glul Apcs Rpl12 Ddc

Down-regulated or lower (303):
Aadat Abcc6 Acaa1b Acadl Acads Acly Acox1 Acox2 Acsl1 Acss2 Adh1c Adora3 Adra2b Adtrp Agpat2 Agt Akap4 Akr1a1 Akr1c14 Akr1d1 Aldh3a2 Amfr Ammecr1l Anapc2 Ang
Aox1 Apoa1 Apoe Aqp5 Arf5 Arg1 Arhgef28 As3mt Tat Atp5f1a Atp5f1c Atp5mc2 Atp5mf Atp5po Avpr1a Azgp1 Bach1 Bckdhb Btf3 Btg2 C17h6orf62-ps1 C2 C3 C4bpa C4bpb
C5l1 C7h8orf82 C9 Cavin3 Cbs Ccs Ces1e CES5 Cfi Chpt1 Chtopl1 Ciao2a Clcc1 Cldn3 Clu Copz1 Cox5a Cox7b Cpb2 Cpn1 Cpq Ctdsp1 Cxcl12 Cyp1a2 Cyp2a2
Cyp2c22 Cyp2e1 Cyp3a23-3a1 Cyp4f6 Cyp51 Cyp7a1 Dapk1 Depp1 Dgat2 Dmgdh Uox Dusp2 Ebp Echdc2 Echs1 Eci3 Eef1b2 Eef1g Eef2 Ehhadh Eif3h Enpp3 Etfb Fabp1 Fads1
Fads2 Fah Fahd2a Fam120a Fam162a Fasn Fbp1 Fbxw5 Fetub Fgb Fh Fmo5 Fst Ftcd Fth1 G0s2 G6pc1 Gabarap Gars1 Gdf15 Gls2 Gpalpp1 Gsta3 Haao Hacd2
Hal Hmga2 Hmgcs1 Hnrnpk Hpn Hrg Hrk Hsbp1 Hsd17b10 Hsd17b2 Hsd17b6 Hspa5 Hspb3 Hspe1 Iah1 Il33 Inhbe Insig2 Kcna2 Kdelr1 Klf15 Klkb1 Kmo Lactb2 Lcat
Lipc LOC120102456 Mag Map2k5 Marveld1 Micos10 Mif Mocs1 Mrpl15 Mrpl27 Mrpl30 Mrps16 Mrps18b Mrps5 Msmo1 Mtarc2 Mvd Myh9 Napa Ndufa3 Ndufaf8 Ndufb10 Ndufb5 Ndufb7 Ndufs2
Ndufv2 Nit1 Nlgn2 Nr1h3 Nrep Nsdhl Oaf Orm1 Os9 Otc P4hb Pabir1 Pah Papss2 Park7 Pck1 Pdcd6 Pdia3 Pdia4 Pecr Peli1 Perp Pgap6 Pitpnb Plaat3
Plbd1 Pmpca Pmvk Pnrc1 Pc Pon1 Ppdpf Ppp1r3c Ppp4r3a Prdx1 Prelid1 Prodh1 Prodh2 Prph Psenen Psmb3 Psmb4 Psmc4 Psmd4 Psmg1 Pts Pxmp2 Rab38 Rad23b Rbm8a
Rcl1 RGD1561181 RGD1565157 Rida Rnase4 Rnaset2 Rnf130 Rpl10a Rpl29 Rpl32 Rpl35a Rpl39 Rps11 Rps15 Rps3a Rps5 Rps6 Rps8 Rrp7a Samm50 Sdc2 Sdf2l1 Secisbp2l Selenop Serpina11
Serpina3m Serping1 Slc10a1 Slc25a25 Slc27a2 Slc38a2 Slco1a1 Slco2b1 Slpi Snrnp25 Sparc Sqor Srd5a1 Srsf5 Stac3 Stard10 Suclg1 Sult1a1 Sult1e1 Sult2a1 Sumo3 Swi5 Tacr1 Taldo1 Tcea3
Tgm2 Timm8a1 Tln2 Tm4sf4 Tmbim6 Tmem150a Tmem205 Tmpo Tnfaip1 Tpsb2 Tpt1 Trappc2l Tsc22d1 Tsku Tspan31 Tst Tubb4b Ugp2 Upb1 Uqcrh Urah Vkorc1 Vtn Wbp1l Wfdc2
Xylb Zfp354a Zfp36l1
